Organism: Mus musculus
Source: Enrichr library RNAseq Automatic GEO Signatures Mouse
Set type: genes differentially expressed between conditions of a GEO RNA-seq study

Up-regulated or higher (250):
Myo6, Capn2, Hgfac, Gas7, Cd44, Slamf7, Cyp17a1, Prss12, Zdhhc2, Ca12, Stard10, Map6, Trpc1, Specc1, Lrrc32, Efhd2, Gzmm, Nod1, Pros1, Errfi1, Csf2, Prdm1, Jchain, Dglucy, Txndc5,
Gm10136, Pfkp, Il10ra, Zyx, Ccr5, Cnrip1, Capg, She, Crtam, BC004004, Stat5a, Cdk6, Chil5, Atad5, Tbx21, Snx5, Ccl5, Tmem163, Ifitm10, Bcl2l11, Armc2, Nacc2, Lgals1, Smpdl3b, Kirrel1,
Wfikkn2, Bcl2, Plekhg3, Slc9a7, Osbpl3, Slc39a8, Rrp1b, Reep5, Coro2a, Kcnk5, Runx2, Naip2, Ank, Klrc1, Zcchc18, Klrc3, Ifnar2, Lrrk1, Neb, Ccdc136, Tnfsf8, Drc1, Trim16, Reck, Cacnb4,
F2rl2, Klra14-ps, Cxcr3, Itpripl2, Samd3, Adamts14, Gcm2, Ms4a4c, Pls1, Tefm, Chst11, Amdhd1, F2r, Jaml, Tm6sf1, Prkce, Heatr9, Dkkl1, Tbl2, Ngly1, N4bp1, Map3k8, Hsf4, Eomes, Pdlim4,
Gm10268, Lrrc8d, Klre1, Bmpr1a, Plac8, Thtpa, Tafa3, Mdfic, Klra10, Setbp1, Tfdp1, Trgc1, Gab3, Asap2, Ly6c2, Wee1, Ahnak, Klra8, Cdca7l, Or6b13, Bbs9, Ppm1j, Dyrk4, Snx10, Tspan31,
Nt5e, Il2ra, AIM1, Ptpn4, Dstn, Hipk2, Dctd, Ccr2, Il18rap, Nrarp, Cyp3a13, Uck2, Zfp296, Pkp4, Nhsl2, Prkag2, Gpr15, Il2rb, Fcgr2b, Fasl, Fgf13, Myo1f, Mcoln2, Pak6, Lilrb4a,
Smyd2, Mapre2, Scart1, Klra3, Gpr160, Fbl, Rpl36a-ps2, Klra13-ps, Vim, Slco3a1, Etfbkmt, Unc5cl, Entpd1, Lancl3, Pde2a, Prf1, Slc39a6, S100a6, Edaradd, Rpl36a-ps1, Cobll1, Ptprj, Ptger3, Olig3, Dusp5,
Rnf138, Vwa5a, St3gal4, Dlg5, Nfic, Cibar1, Itgb1, Rhoq, Arl4d, Il10rb, Lair1, Rcn1, Dock5, Nefh, Wdr95, Gata1, Borcs7, Gsto1, Ttc7b, Pogk, Psrc1, Ncald, 1700025G04Rik, Gm7324, Rab27b,
St3gal6, Pigz, Aqp9, Hspbp1, Ms4a6d, Dmrta1, Septin8, Ddc, Tmem37, Il12rb2, Coxfa4l3, Tmem154, Gnptab, Cd200r4, Lilrb4b, Ctla2a, Nrp2, Chsy1, Myo3b, Abcb1a, Pkd1l3, Ctla2b, Tmem200a, Zfp993, Unc5a,
Nccrp1, Ubald2, Zmat3, Lgalsl, Gzmb, Tasl, Fcgrt, Scart2, Lpin1, Yes1, AW551984, Itgb3, Luzp1, Il18r1, Pim1, Klhl5, Plek, Dennd4a, D630039A03Rik, Ppp3cc, S1pr5, Gm15772, Fhl2, Smad3, Rufy3

Down-regulated or lower (250):
A330044P14RIK Abca1 Abca3 Ccr9 Actn1 Actn2 Adcy6 Afap1 Als2cl Amigo2 Ampd1 Ankrd33b Ankrd55 Apol7c Apol9b Appl2 Arhgap22 Arhgap29 Arhgap31 Art2a Art2b Art4 Atp6v0a1 Bank1 Basp1
Baz2b Bcl2a1b Bcl6 Bcl9 Bend4 Bpifa2 Btg1 Ca2 Calcoco1 Calcrl Cbfa2t3 Cd180 Cd200 Cd209d Cd24a Cd74 Cd83 Cd86 Cd9 Cdh1 Cers6 Cflar Chn2 Chst15 Cnga1
Cnn3 Cpm Cripto Csf2rb Ctsh Cx3cl1 Cxxc5 Cr2 Dusp1 Dusp2 Dusp6 Dynlt1f Egln3 Egr1 Egr3 Eng Eno2 Ephx1 Fmnl3 Frmd4a Frmd4b Frmd6 Fscn1 Gadd45b Gbp10
Gbp8 Gcnt1 Gga2 Ggt5 Ggt7 Glycam1 Gm15280 Gm28434 Gm8113 Gnb4 Gpr68 Gpr83 Gprc5b Gria3 Grm6 Gsn H2-Aa H2-Ab1 H2-DMb2 H2-Eb1 Hivep3 Hnrnpll Hpcal1 Icosl Idh1
Ifi213 Ifi27l2a Ifi44 Ifit1 Ifngr2 Igf1r Ighd Igkv5-43 Iglc2 Ikzf2 Il1rl2 Il6st Inpp4a Inpp5f Insr Irak3 Irf4 Irf6 Isg15 Isg20 Itgae Izumo1r Kcna2 Kcnmb4 Kdm5b
Kit Kmo Lad1 Lag3 Lamc1 Ldhd Ldlrap1 Litaf Lrig1 Lrrc1 Lrrc42 Lrrc75b Lrrc8a Lztfl1 Maml3 Map3k12 Map7 Marcks Marcksl1 Mcub Med13l Mfhas1 Mmp15 Mtss1 Mx2
Mxd1 Nab2 Natd1 Ncf1 Ndrg1 Nfam1 Nfia Nhsl1 Nr4a1 Nr4a3 Nrn1 Nrp1 Ntrk3 Oas2 Oasl2 Osbpl6 P2rx4 P2rx7 Pde4d Phactr2 Pak1 Plaur Plcb4 Plekhg2 Plekho1
Plscr1 Pmepa1 Pml Ppfibp1 Ppic Rab11fip1 Rab3ip Ralb Ralgps2 Rarg Rbpms Rcan3 Rcn3 Rflnb Rgcc Rgs10 Rhbdf1 Rnf213 Rnf216 Rogdi RP24-560O24.2 Sall2 Samtor Serinc5 Siglech
Sik1 Slamf6 Slc16a10 Slc27a6 Slc35b3 Slc41a3 Slc4a8 Smagp Snx9 Sort1 Sox4 Spns3 Spred1 Spry4 Spsb1 Sqor St8sia1 Swap70 Tdrp Tespa1 Tiam1 Timp2 Tlr12 Tlr9 Tmc3
Tmem108 Tmem120b Tmie Tmtc2 Tnfaip3 Tox Tpcn1 Trat1 Trav9n-4 Trib2 Tsc22d1 Tspan32 Tspan9 Ttc12 Tubb3 U2af1l4 Usp18 Usp6nl Vangl2 Vav2 Vpreb3 Wdr19 Xkrx Zfp53 Znrf1

Gene set: 6N Cs5Ahi Cs5Alo Nodes GSE124102 2
Study: GSE124102
